Up-regulated Insoluble Proteins In Cerebellum Of 12 Wk R6/2 Mice PXD004973
Homo sapiens, Enrichr library HDSigDB Human 2021

Set type: gene signatures collected for Huntington's disease research
Resource: https://www.hdinhd.org/

Genes (37):
GFAP SNRPD1 STXBP1 PKM ENO1 TRA2A KRT18 ATP6V1A VDAC3 SUPT5H ENO3 GPI API5 DBI ATP1A1 ACTC1 RPL13 CFL2 ACTA1 SLC25A12 LDHB STXBP2 CKB ACTG2 RAB7A
ATP6V1B2 ANK1 PRDX5 GPD1L FLOT1 RPS20 SUPT16H CKM PRDX6 HNRNPH1 ACTA2 TUBB
